Perturbed factor: SNW1 (DataSet_02_049)
Species: Homo sapiens
Database: KnockTF
Method: differential expression after knockdown or knockout of a transcription factor or cofactor; direction is not given

Most changed genes, in the source's order (500):
PSD3, ZNF462, PGAM2, ITIH3, HKDC1, MBP, CELF4, SGMS2, TNS3, CDH8, ADAMTSL3, CNTN4, PEX5L, LPP, SDK1, ANKRD18A, MGAM, BOLL, TMSB15B, PROM2, ZNF793, ADCYAP1R1, ZNF423, EPHA10, ALOX15,
ATP10D, COL13A1, SCN7A, REPS2, NRXN1, ZDHHC1, ATRNL1, LRP1B, TRIM50, TBC1D28, ATP6V0A4, CYP17A1, CACNA1C, ABLIM3, CDK15, GRHL3, ITIH4, SYCE1L, GDPD4, CR2, AS3MT, RPGRIP1, DNAH10, PCNX2, LPAR6,
CCL14, PLD5, LSAMP, SACK1E, ANKRD53, PMEPA1, BEST3, DIO1, SGCE, FAM182A, NOVA1, CHRFAM7A, P4HA3, FMOD, TRPM8, KLK4, GNGT1, POPDC2, MUC5B, CUX2, GUCY2D, SEMA6D, OPCML, PTPRZ1, CLIC5,
IFI44L, HTR7P1, PNLIPRP1, GREB1L, VCAN, PRDM16, FBLN7, OR5AN1, FAM151B, HLA-DOA, ADCY10, CPLX2, SVOPL, MDFI, MPO, RNF112, ERN2, EFCAB5, VASH2, OR1I1, CPNE6, CACNG8, NPY1R, SLIT1, DLL1,
LEMD1, TSHZ3, LRRC4, COL25A1, KCNQ1, ATP1A2, IRF4, SERPINA5, LOC574538, CXCL12, BEAN1, GP2, FAM111B, DGKG, ANKRD44, GRHL2, EFS, CXADR, PTPRM, KCNJ5-AS1, PLPP1, CNTNAP2, GBP4, TMEM63C, LRFN3,
KCNH6, INMT, SRPX2, DMRTC2, FCRL1, LPAL2, CCNP, DTX4, NR5A2, TNS4, SHANK2, LRRC3B, NCF1B, CHST6, CTSO, GRM6, ACOT2, ANKAR, TULP2, GLRA3, ANKFN1, C1QTNF4, CPVL, MPPED2, CHST8,
ME3, IGDCC3, CHRNG, YAP1, PITX3, RAB37, CDH3, ERMN, MRPL30, CLXN, KRTAP10-2, RNF183, LAIR1, TMEM266, RGPD5, COL20A1, PCDHB8, SYT6, SPTBN5, UNC80, MYO10, PTPN14, ROBO4, ELFN2, FAM107A,
SLCO2A1, STK31, AJAP1, DLGAP2, TRIM15, C20orf202, ANKRD36BP2, PRSS22, RNF113B, TDRD6, CDHR2, DRD2, DPP6, ELN, SLCO6A1, BIN2, TTYH1, NPR3, CPA4, EDIL3, OLIG2, PDE4C, CTNNA2, OPN1SW, ADRB1,
MYCBPAP, ANKRD35, NYX, HSPA12A, RUNDC3A, MYOT, SDR9C7, NKX2-5, OR4F17, TNNT3, NTN5, VEPH1, ETV7, STEAP4, SYT4, PDGFRA, NKD1, KCNN3, GUCY1A2, PADI4, TUB, LOXHD1, B3GNT6, FER1L6, STYK1,
XAGE1B, TNFRSF10C, ALDH8A1, ACTL9, FAM153B, JAG1, ST8SIA5, NAGS, CHRM2, PI16, FBXO15, CCL2, SNORA22, NEFM, ABCC3, DUSP26, ATP2B2, PKHD1L1, DNAI7, MYADML2, SLC4A9, CD86, KLF12, PATJ, ARMC3,
RBM44, SH2D4B, TMEM121, SNORA26, CYB5A, PDE1A, ZNF610, ANKS1B, RPPH1, KLK10, CORIN, DOCK5, KCTD1, EVPL, CLDN6, CD36, CDH26, CRYGN, MRGPRF, SPDEF, CD160, TMEM106A, EBI3, CHAD, BMP7,
PTPN3, TRPM3, RGS8, SLC24A4, GCNT3, SYT14, SOX13, SCN1A, KLHL35, ADRA2A, ADCY1, B4GALNT2, OR10A2, ZC3H12D, TCEAL5, TRIM31, ARHGEF35, LOC286083, GLOD5, PRR18, PRAM1, SNCAIP, ASB2, AMOTL2, RUNDC3B,
CNN3, ETS1, CD96, CHIT1, IL4I1, MAP1LC3A, ZBTB16, PLPP3, HRH1, CDC42EP5, F10, CABLES1, IL7R, SNORD22, MATN2, TNFRSF18, TMEM176B, CHRDL2, TGFBI, TSPAN6, FBLN1, CKM, PAM, SLC25A27, AFF2,
DPYSL5, HOXB13, MYO1A, OR5A1, OR6B1, OR2A12, POU5F1P3, IGLON5, ZIC4, IHH, C8orf34, ZNF483, CAMK2N2, TRIM2, BCL11A, SMO, MYO1B, SYCE1, CYP4F11, GPBAR1, GJA4, DMKN, SLC9A7, ADAMTS17, SLC7A9,
RAMP1, DZIP1, OR51I2, LRRC10B, EVC, EML6, GPX3, CMTM1, FHL1, HDAC9, TBX21, FRY, RBFOX1, IGSF9B, MYBPC2, MCF2, WFDC1, ENTREP2, PRLR, WWC1, IGFBP5, SIPA1L2, USP6, STK33, RHBG,
ITGA11, FLG2, ADAMTS5, SHROOM4, IGFN1, FBXO40, DNAAF8, A2ML1, ACKR5, OR4D9, OLFML2A, CLCN1, OR6Y1, LCN8, SHBG, CYP19A1, CYP26B1, ASB15, FGF18, KCNT2, SPSB1, AGBL4, GLTPD2, SPDYE2, ROBO1,
SNORA71D, TMEM176A, TPD52, SNORA74A, WDFY4, EYS, SCARNA16, TWIST1, CAV3, PLA2G4C, IL12RB1, PRUNE2, EFNB3, CDC20B, ZNF570, ACP7, AADACL3, PAX5, PNMA5, MAGEE1, MZB1, HPX, SIT1, MFNG, UMODL1,
MSC, CC2D2B, ABCC11, RAPGEF5, MFSD2A, KIRREL3, CACNA1E, FLJ30679, ASB9, CREB3L3, RIMS4, SALL4, RASSF2, PCDH17, SIX3, EPHA2, SLC16A2, MAP9, UGT1A6, PCDH7, OR5AS1, KCNB2, NANOS2, TLR9, LOC283731,
CSF1R, SPRR2F, EDA, EIF4EBP3, LRTM2, CLEC5A, SNORA7B, H2BC3, FBXO2, FER1L4, HTRA3, SORCS2, GCK, NME5, ST6GALNAC2, ATP1A3, PTGR1, ARHGAP44, GNMT, GJA9, ST14, DNAH9, DKK3, NTN4, IMPG1,
EPHB2, CATSPERB, GSTM5, DGKI, FAM131B, NLRP7, DISP3, OR8S1, FAM81B, BATF, ADAM21, CLEC7A, WNT7B, SIGLEC15, GPR132, PHYHD1, GALNT9, CRB1, PLN, CHAC1, TEKT4, PHF21B, CABP7, STEAP2, CLCNKA
